Organism: Homo sapiens
Source: Harmonizome dataset Carcinogenome Chemical Perturbation Carcinogenicity Signatures
Set type: small molecule perturbation
Association: gene-small molecule perturbation associations by differential expression of gene following small molecule perturbation
Measurement: gene expression by L1000 assay

Increased expression (33):
- PKIG (cAMP-dependent protein kinase inhibitor gamma)
- TSPAN6 (tetraspanin 6)
- CDCA4 (cell division cycle associated 4)
- COMP (cartilage oligomeric matrix protein)
- ABCF1 (ATP binding cassette subfamily F member 1)
- GPATCH8 (G-patch domain containing 8)
- CAPN1 (calpain 1)
- PECR (peroxisomal trans-2-enoyl-CoA reductase)
- SOWAHC (sosondowah ankyrin repeat domain family member C)
- DHX8 (DEAH-box helicase 8)
- USP39 (ubiquitin specific peptidase 39)
- HDAC5 (histone deacetylase 5)
- PSTPIP2 (proline-serine-threonine phosphatase interacting protein 2)
- PEF1 (penta-EF-hand domain containing 1)
- LIMS2 (LIM zinc finger domain containing 2)
- TSKU (tsukushi, small leucine rich proteoglycan)
- INPP5A (inositol polyphosphate-5-phosphatase A)
- ARHGEF10L (Rho guanine nucleotide exchange factor 10 like)
- YARS1 (tyrosyl-tRNA synthetase 1)
- NPLOC4 (NPL4 homolog, ubiquitin recognition factor)
- TNFRSF12A (TNF receptor superfamily member 12A)
- HSD17B11 (hydroxysteroid 17-beta dehydrogenase 11)
- MFAP2 (microfibril associated protein 2)
- MAP3K14 (mitogen-activated protein kinase kinase kinase 14)
- ARFGAP2 (ARF GTPase activating protein 2)
- LITAF (lipopolysaccharide induced TNF factor)
- SFTPD (surfactant protein D)
- VAMP8 (vesicle associated membrane protein 8)
- H2AC19 (H2A clustered histone 19)
- C4BPA (complement component 4 binding protein alpha)
- CLDN4 (claudin 4)
- YIF1A (Yip1 interacting factor homolog A, membrane trafficking protein)
- VRK2 (VRK serine/threonine kinase 2)

Decreased expression (57):
- PCNA (proliferating cell nuclear antigen)
- G3BP1 (G3BP stress granule assembly factor 1)
- HMG20B (high mobility group 20B)
- LDHD (lactate dehydrogenase D)
- IARS2 (isoleucyl-tRNA synthetase 2, mitochondrial)
- CCDC86 (coiled-coil domain containing 86)
- FPGS (folylpolyglutamate synthase)
- C1QBP (complement C1q binding protein)
- SGK1 (serum/glucocorticoid regulated kinase 1)
- IDH3B (isocitrate dehydrogenase (NAD(+)) 3 non-catalytic subunit beta)
- COG5 (component of oligomeric golgi complex 5)
- SRPK2 (SRSF protein kinase 2)
- KRT14 (keratin 14)
- MTERF3 (mitochondrial transcription termination factor 3)
- DDRGK1 (DDRGK domain containing 1)
- CORO1A (coronin 1A)
- ESF1 (ESF1 nucleolar pre-rRNA processing protein)
- PANK2 (pantothenate kinase 2)
- TKTL1 (transketolase like 1)
- PUS7 (pseudouridine synthase 7)
- DUS4L (dihydrouridine synthase 4 like)
- KDM3A (lysine demethylase 3A)
- CRNKL1 (crooked neck pre-mRNA splicing factor 1)
- DDX43 (DEAD-box helicase 43)
- PPM1A (protein phosphatase, Mg2+/Mn2+ dependent 1A)
- UNG (uracil DNA glycosylase)
- IGF2BP2 (insulin like growth factor 2 mRNA binding protein 2)
- TMEM230 (transmembrane protein 230)
- CDS2 (CDP-diacylglycerol synthase 2)
- ZAP70 (zeta chain of T cell receptor associated protein kinase 70)
- MKKS (MKKS centrosomal shuttling protein)
- MFSD12 (major facilitator superfamily domain containing 12)
- DTD1 (D-aminoacyl-tRNA deacylase 1)
- LOC102723713 (TP53-target gene 3 protein)
- BTBD1 (BTB domain containing 1)
- RBM28 (RNA binding motif protein 28)
- HSPD1 (heat shock protein family D (Hsp60) member 1)
- FHOD1 (formin homology 2 domain containing 1)
- NDUFV2 (NADH:ubiquinone oxidoreductase core subunit V2)
- MAVS (mitochondrial antiviral signaling protein)
- DTL (denticleless E3 ubiquitin protein ligase adapter)
- MRGBP (MRG domain binding protein)
- ITPA (inosine triphosphatase)
- CSE1L (chromosome segregation 1 like)
- TYMS (thymidylate synthetase)
- CSAG2 (CSAG family member 2)
- NSFL1C (NSFL1 cofactor)
- SLC7A10 (solute carrier family 7 member 10)
- FKBP1C (FKBP prolyl isomerase family member 1C)
- CBLL1 (Cbl proto-oncogene like 1)
- C2CD5 (C2 calcium dependent domain containing 5)
- SPARC (secreted protein acidic and cysteine rich)
- MAN1A1 (mannosidase alpha class 1A member 1)
- MAPK8 (mitogen-activated protein kinase 8)
- SEC23B (SEC23 homolog B, COPII component)
- LOC100533997 (MAGEA10-MAGEA5 readthrough)
- PIK3C2B (phosphatidylinositol-4-phosphate 3-kinase catalytic subunit type 2 beta)

Set: CRCGN015_MCF10A.TP53.M_24H:O13
catechol 98.9 um perturbation at 24 h in MCF10A.TP53.M (Carcinogenome)
